# CRCGN015_MCF10A.WT.HP_24H:L06

Organism: Homo sapiens
Source: Harmonizome dataset Carcinogenome Chemical Perturbation Carcinogenicity Signatures
Set type: small molecule perturbation
Association: gene-small molecule perturbation associations by differential expression of gene following small molecule perturbation
Measurement: gene expression by L1000 assay

n-phenyl-p-phenylenediamine.hcl 10.98 um perturbation at 24 h in MCF10A.WT.HP (Carcinogenome)

Increased expression (3):
SSBP2, EPHB2, TXNL4B

Decreased expression (6):
IER3 KHDC4 COPS7A CANT1 DNAJA3 S100A8
